# BRD-K24686773_-666_A375_6.0_h_10.0_um

Organism: Homo sapiens
Source: Harmonizome dataset LINCS L1000 CMAP Signatures of Differentially Expressed Genes for Small Molecules
Set type: small molecule perturbation
Association: gene-small molecule associations by differential expression of gene following small molecule perturbation
Measurement: gene expression by L1000 assay

Increased expression (32):
- SULF1 (sulfatase 1)
- BTG2 (BTG anti-proliferation factor 2)
- SLC39A8 (solute carrier family 39 member 8)
- PKP2 (plakophilin 2)
- RCAN2 (regulator of calcineurin 2)
- MXRA5 (matrix remodeling associated 5)
- OLFM4 (olfactomedin 4)
- LGALS2 (galectin 2)
- CD9 (CD9 molecule)
- SHTN1 (shootin 1)
- CDC42BPA (CDC42 binding protein kinase alpha)
- CSTA (cystatin A)
- SERPINA1 (serpin family A member 1)
- SEMA3C (semaphorin 3C)
- MOSPD1 (motile sperm domain containing 1)
- POSTN (periostin)
- SNX13 (sorting nexin 13)
- GREM1 (gremlin 1, DAN family BMP antagonist)
- STS (steroid sulfatase)
- CLC (Charcot-Leyden crystal galectin)
- XIST (X inactive specific transcript)
- ENC1 (ectodermal-neural cortex 1)
- CDH1 (cadherin 1)
- AZGP1 (alpha-2-glycoprotein 1, zinc-binding)
- MYRF (myelin regulatory factor)
- CD52 (CD52 molecule)
- BMP4 (bone morphogenetic protein 4)
- ZNF331 (zinc finger protein 331)
- S100A8 (S100 calcium binding protein A8)
- NR4A3 (nuclear receptor subfamily 4 group A member 3)
- CA2 (carbonic anhydrase 2)
- SGK1 (serum/glucocorticoid regulated kinase 1)

Decreased expression (25):
- LPL (lipoprotein lipase)
- CYP1B1 (cytochrome P450 family 1 subfamily B member 1)
- TSPAN3 (tetraspanin 3)
- MIA (MIA SH3 domain containing)
- FABP5 (fatty acid binding protein 5)
- TMEM47 (transmembrane protein 47)
- LAPTM4B (lysosomal protein transmembrane 4 beta)
- HOXC6 (homeobox C6)
- AQP3 (aquaporin 3 (Gill blood group))
- 1060P11.3
- PDHX (pyruvate dehydrogenase complex component X)
- GAS1 (growth arrest specific 1)
- JPT1 (Jupiter microtubule associated homolog 1)
- TM4SF1 (transmembrane 4 L six family member 1)
- STOM (stomatin)
- CEMIP2 (cell migration inducing hyaluronidase 2)
- IGFBP4 (insulin like growth factor binding protein 4)
- MTHFD2 (methylenetetrahydrofolate dehydrogenase (NADP+ dependent) 2, methenyltetrahydrofolate cyclohydrolase)
- EBP (EBP cholestenol delta-isomerase)
- SYNM (synemin)
- TNC (tenascin C)
- TIPARP (TCDD inducible poly(ADP-ribose) polymerase)
- KRT10 (keratin 10)
- ALDH1A3 (aldehyde dehydrogenase 1 family member A3)
- CD59 (CD59 molecule (CD59 blood group))
